Gene list: Doxorubicin
Species: Homo sapiens
Database: Enrichr library LINCS L1000 Chem Pert Consensus Sigs
Set type: genes differentially expressed after treatment with a drug or compound
Resource: https://maayanlab.cloud/sigcom-lincs/#/Download

Up-regulated or higher (246):
ABAT, ABCA1, ABCB6, ACADVL, ACOT7, ACSL5, AGA, ALDH1A3, ALDH3A2, ALDH3B1, ALDH5A1, ANXA5, AP1S2, APLP2, APOBEC3G, APOL1, ATF5, ATP10D, ATP5F1E, ATRAID, BANK1, BASP1, BECN1, BSG, BST2,
BTG2, CADM1, CAMK2N1, CCDC90B, CCDC92, CCL5, CCND3, CCP110, CD52, CD9, CDKN1A, CEMIP2, CES2, CFB, CHGB, CHMP5, CIRBP, CKB, CLEC2B, CLGN, CLTB, CLU, COCH, COL4A5, COL7A1,
COX8A, CPE, CREBL2, CROT, CST3, CSTA, CTSA, CTSL, CTSV, CXADR, CXCL10, CXCL11, CXCL13, CYB5R1, CYFIP2, DBI, DDB2, DDX60, DECR1, DEGS1, DES, DGLUCY, ECM1, EPS8L2, ERAP1,
ERLIN2, F2R, F8, FAH, FAS, FDXR, FGFR3, FUCA1, FXYD3, FZD6, GAA, GALE, GALNS, GBP1, GCH1, GHITM, GOLGA8A, GPC1, GPX1, GPX3, GRN, GSDME, GSTA4, GSTM3, HACD1,
HEXA, HLA-A, HLA-B, HLA-C, HLA-DQA1, HLA-F, HSBP1, IFI27, IFI35, IFI6, IFIT1, IFIT3, IFITM1, IFITM3, IFT25, IGFBP2, IL13RA2, IL1B, IL2RG, INA, INPP1, IRF9, ISG15, ISG20, ITGA3,
KCNJ2, KRT5, KRT6A, KRT6B, KRT8, LGALS3BP, LIG1, LOXL2, LPCAT3, LRP10, LRPAP1, LSR, MAF, MAGEA3, MAN2B2, MAOA, MEA1, MICAL1, MICALL1, MMP12, MOSPD1, MRPL33, MSRB2, MYL6B, NADSYN1,
NCF2, NID1, NINJ1, NMB, NPEPL1, NT5E, OAS1, OAS2, OAS3, OSTM1, P4HA2, P4HTM, PBX3, PCYOX1L, PEG3, PERP, PIDD1, PIGT, PKIA, PLAT, PLD3, PLOD2, PMAIP1, PNMA2, PNP,
POLR2L, POMGNT1, PRAF2, PSMB10, PSMB8, PSMB9, PSME2, QPCT, RAD51C, RAMP1, RBKS, RBP1, RELB, RER1, RETSAT, RPS27L, RRM2, RSAD2, S100A13, S100A2, S100A7, SCG2, SCPEP1, SEL1L3, SELENOP,
SERPINE2, SESN1, SLC50A1, SLC6A8, SP110, SPINK2, SPINT2, SPRR1B, SPRR2B, STAMBP, STAT1, STC1, STOM, STXBP2, SULT1C2, TAP1, TGFA, TIGAR, TKTL1, TMEM106B, TMEM134, TMEM45A, TNFRSF12A, TNFSF10, TNNC1,
TP53, TP53I3, TPM2, TRIM22, TSPAN3, TSPAN4, TST, TTC39A, TUBB2A, TXNIP, TYMS, UBE2A, UBE3B, UCP2, UQCRQ, VNN1, WASHC3, WSB2, YBX3, ZMAT3, ZSWIM8

Down-regulated or lower (245):
SRGN, CDCA8, WAC, APOD, SIX2, VEGFA, WEE1, ANP32B, POLR3G, CEACAM8, CCNF, DNAJB1, TAB2, EIF4EBP1, PLCB1, CBS, NTRK2, FBXO5, TACSTD2, ATF4, TAF4, MRPS30, HSPA6, CLDN3, SUMO3,
CDR2, TRIB3, HAS2, UCK2, PLK1, BANP, ISLR, JARID2, MID1IP1, ARHGAP11A, NDC80, UBE2C, TLE1, PSAT1, CHI3L1, NET1, DDIT4, PPRC1, MMP7, TCP1, ARID4B, NEK2, RGS2, NFIL3, NFKBIA,
CDCA4, SETD2, ZFP36L2, TASOR2, SLC38A2, RNF138, SASH1, FOXC1, SLPI, MSMO1, TBL1XR1, EDNRB, TIMM9, CEBPB, PMP2, CDCA3, CNOT2, GTSE1, AHNAK, YWHAH, AMD1, TCN1, JCHAIN, NNMT, CENPE,
MS4A3, CDK7, DEPDC1, NAMPT, ELANE, KPNA2, ALOX5AP, SATB2, FOXJ3, BBOX1, BAG5, SPRY2, BAALC, HILPDA, CDC20, UBAP2L, SUV39H1, HERPUD1, PARP2, MTERF3, FBL, RBM15, ZFAND5, ARHGEF7, BUB1,
APEX1, ADNP, FOXG1, PLPP3, AGO2, PBK, SPC25, TIPARP, DBF4, RPP38, CHD1, ABCF3, NPY1R, SETD5, KIF14, HMOX1, PHGDH, MEX3D, S100A12, RBM7, UBE2S, HSP90AA1, FXYD5, CCNB2, TAF5,
SOCS6, MAT2A, NUP153, CHERP, APC, CDKN1B, SEC24B, LPAR1, SMAD1, MYC, UAP1, XBP1, SPEN, ZHX2, GABRP, ARHGEF2, YTHDF1, SLC6A14, VCAM1, MKI67, CTCF, SNRPB, USP3, DLGAP5, DYRK1A,
ADIRF, MBNL1, PIAS1, INSIG1, MAP1S, SCGB1D2, CTH, BORA, KIF2A, RNF111, PCGF1, MAP3K4, RREB1, IER3, TCERG1, CKS2, PSMD12, A2M, SKA1, KIF20A, PTX3, SERTAD2, CCNA2, RRP1B, RNF38,
CDC42EP4, CCNB1, KLF6, AUTS2, MRPS2, LBR, NCALD, FABP7, VEZF1, ANKRD27, KAT6A, UPF2, CXCL12, PMP22, LTF, FBXO34, TFF3, NUP50, HAUS3, SCRG1, TTK, HMGCR, NUP62, VPS37B, U2AF1,
VGLL4, SPHK1, ASPM, MSL2, NCK1, GPM6B, RLF, NRIP1, SMAD7, SORBS2, TPX2, DDX10, PSRC1, TXNRD1, NCAPH, CCDC59, NOL11, NXT1, KIF23, AURKA, CRK, PIP4K2A, JMJD6, NOTCH2NLA, ZNF217,
DDX39A, PYCR1, RSBN1, MGLL, CENPF, SEMA4C, ORC5, GAS2, FOXO3, CHORDC1, PROM1, NDEL1, PWP1, NRN1, PPARG, SORL1, KIF18A, ZNF146, SLC7A11, HNRNPDL
